# LJP008 A375 24H-(+)-JQ1-1.11

Organism: Homo sapiens
Source: Enrichr library LINCS L1000 Chem Pert
Set type: genes differentially expressed after treatment with a drug or compound
Resource: https://clue.io/

Up-regulated or higher (117):
ABCA1, ADIRF, AGT, ALDH2, ALDH7A1, ALDOC, AMFR, ASMTL, ATF3, BBLN, BNIP3, BNIP3L, CALCA, CALM1, CCDC85B, CCDC92, CD24, CD55, CD9, CEACAM6, CEMIP2, CH25H, CKM, CNTN1, CSRP2,
CTSK, DDIT4, DNAJB1, DUSP1, EFNB2, ENAH, ENPP4, ETV5, EZR, FGA, FGFR3, FGG, FGL1, FLRT2, G6PD, GADD45B, GPX2, GREM1, H1-2, H2AC6, H2BC12, H2BC12L, H2BC5, H2BC7, HPRT1,
ID1, ID2, ID3, IER5, IGHM, IL1RN, IL6ST, ISG20, ITGA6, KCNJ2, LCN2, MAGED1, MAPK13, MB, MEF2C, MMP1, MOXD1, MUC5B, MYO6, NDRG1, NEAT1, NEBL, NQO1, NSDHL, ORM1,
PAX5, PCDH9, PEG10, PGGHG, PLS1, PLS3, PPP1R15A, PPP2R5A, PTN, RGS4, S100P, SAT1, SCGB1A1, SEPTIN2, SERPINB1, SERPINB9, SHC1, SIK1, SLC12A2, SLC15A2, SLC7A11, SPTSSA, STXBP1, TCL1A, TF,
TLE1, TMC5, TNC, TNNC1, TSPAN5, TUBA1A, TUBB4A, TXNRD1, UCHL1, UNC13B, VAT1, VSNL1, WASHC4, WIPI1, ZBTB35, ZFP36, ZNF185

Down-regulated or lower (96):
PTPRN2 PDGFC AQP3 HTATIP2 ZNF83 IGFBP7 HPGD RGS5 UGT2B28 SORBS3 LGALS3BP RBMS1 LOC100505650 APOD PSMB8 PDZK1 SLC39A14 COL4A1 PTGER2 ZNF91 CPVL HOXA10 MYOF SLC4A4 ALDH1A3
CST3 TIMP1 CLEC2B ATP8B4 ATF1 FHL1 FMO3 LY6E NETO2 KLF9 IGLV2-23 CD302 HLA-DPA1 HSPB1 KCND3 PPARG KRT18 VCAN CAPN2 HLA-DPB1 HLA-DMA SPR ANXA1 MOK BEX3
NIBAN1 HIP1 CD163 SLC5A6 MECOM SEZ6L2 CXCL6 CYB561 SRI SORL1 CTSF COL3A1 GALNT11 PYCR1 CD1E POSTN NME4 SFRP1 HOXB7 SLC27A2 SLC1A3 SORD SERPING1 MRPL19 COL4A2
JADE2 PDIA3 PARP2 SNX10 MPPED2 CALB1 WT1 GRIA2 HOXC6 CDC25A FCER1A ECH1 MEIS1 IFITM3 IGLJ3 DMTF1 IGKC SKP2 AHR ANXA10 LHX2
